Gene list: CPC009 PC3 24H-BRD-K96704648-10.0
Species: Homo sapiens
Database: Enrichr library LINCS L1000 Chem Pert
Set type: genes differentially expressed after treatment with a drug or compound
Resource: https://clue.io/

Up-regulated or higher (53):
ACO2, ADH5, AKT1, AP1M2, APBA1, APMAP, ARIH1, ATF1, ATG9A, ATXN10, BMP10, CARMIL1, CCHCR1, CDKN2D, CEP76, CLDN15, CLDN7, CPD, CREB3L1, DMWD, EMC7, EPHX2, EPOR, ERG, HNRNPH3,
HSPH1, HTR5A, ITCH, ITM2B, JPT2, KIRREL1, MCM3, MLEC, NFATC3, NPEPL1, OTUB1, OXA1L, PAX4, PHKB, PKLR, PLCE1, PLPBP, PRC1, PTK2B, REEP4, RPA1, SLC14A2, SMNDC1, SOX11, TBC1D1,
VPS26C, WNT7A, WSB2

Down-regulated or lower (32):
- C2orf72 (chromosome 2 open reading frame 72)
- MAPKAPK2 (MAPK activated protein kinase 2)
- CLEC1B (C-type lectin domain family 1 member B)
- CAPN3 (calpain 3)
- ANK2 (ankyrin 2)
- TERF2IP (TERF2 interacting protein)
- BCAR3 (BCAR3 adaptor protein, NSP family member)
- ALDOA (aldolase, fructose-bisphosphate A)
- CASKIN2 (CASK interacting protein 2)
- HFE (homeostatic iron regulator)
- ANKRD12 (ankyrin repeat domain 12)
- YRDC (yrdC N6-threonylcarbamoyltransferase domain containing)
- CIB2 (calcium and integrin binding family member 2)
- CNOT4 (CCR4-NOT transcription complex subunit 4)
- ATXN7L1 (ataxin 7 like 1)
- CD81 (CD81 molecule)
- CLEC2B (C-type lectin domain family 2 member B)
- RRN3 (RNA polymerase I transcription factor RRN3)
- TRIM2 (tripartite motif containing 2)
- CDT1 (chromatin licensing and DNA replication factor 1)
- NAV2 (neuron navigator 2)
- CAPN9 (calpain 9)
- CLN3 (CLN3 lysosomal/endosomal transmembrane protein, battenin)
- EP300 (EP300 lysine acetyltransferase)
- CD79B (CD79b molecule)
- DENR (density regulated re-initiation and release factor)
- IKBKE (inhibitor of nuclear factor kappa B kinase subunit epsilon)
- EPM2AIP1 (EPM2A interacting protein 1)
- DNASE2 (deoxyribonuclease 2, lysosomal)
- ALDH4A1 (aldehyde dehydrogenase 4 family member A1)
- ALDH9A1 (aldehyde dehydrogenase 9 family member A1)
- DCUN1D4 (defective in cullin neddylation 1 domain containing 4)
